Organism: Homo sapiens
Source: Enrichr library RNAseq Automatic GEO Signatures Human
Set type: genes differentially expressed between conditions of a GEO RNA-seq study

Up-regulated or higher (250):
AASDH, AC005682.6, AC011043.1, AC024560.3, AC093616.4, AGAP6, AL365181.1, ALOX12P2, ANKAR, ANKDD1A, AP000347.2, ARL17A, ARRDC3, ARRDC4, ASAH2B, ATF3, ATP6AP1L, BBOF1, BLZF1, BRIX1, BTN3A1, C3orf52, C6orf141, C8orf44, CA5A,
CAPS, CAPS2, CATSPER2, CATSPERD, CCDC150, CCDC57, CCL20, CCN2, CCNE2, CCNG2, CCT6A2P, CD274, CEBPZ, CENATAC, CEP57, CFLAR, CHP2, CLDND1, CLHC1, CLK1, CLK4, CLUHP3, CNTLN, COX6B2, CPM,
CREBRF, CRYZL1, CTD-3138B18.4, CTDSPL2, CWC22, CWF19L2, CXCL3, CXCL8, DDTL, DDX12P, DELEC1, DNAH1, EFHC1, EGR1, EIF4A2, FAM133B, FAM221A, FAM227A, FER1L4, FERRY3, FGF13, FGFR1OP2, FOS, FRS2, FSD1L,
FSD2, GADD45B, GAPDHS, GCOM1, GPCPD1, GPHRB, GSDMB, H2BC8, H3C14, H3C15, H4C15, HBEGF, HBP1, HIBCH, HNRNPA1P54, HOXD9, IL12A, IL1A, IL20, IL24, ING3, INTS8, JUN, KBTBD8, KHDC4,
KLB, KPNA5, KRABD4, KYNU, LIF, LRRC49, LSMEM1, LUC7L3, MARCHF1, MEIOC, MFSD8, MNMIP1, MORC3, MOSPD2, MTERF2, MTHFD2L, MXRA8, MYO16, N4BP2L2, NABP1, NBR2, NEK11, NEK3, NGFR, NMD3,
NNAT, NPAP1, NPFFR1, NR2C1, NR6A1, NRG4, NSUN5P1, NUP35, ODF2L, ODR4, OTUD7A, OXTR, PABPC1L, PAQR6, PDCD1LG2, PIBF1, PIM1, PLPP3, PMAIP1, PNPLA8, POLR1HASP, POLR2J2, POU5F1, PPWD1, PTBP2,
PTPRS, RAB28, RABGGTB, RAD18, RGS2, RIT1, RND3, RNFT2, RP11-1023L17.1, RP11-124L9.1, RP11-22B23.1, RP11-463D19.2, RP11-504P24.3, RP11-561B11.2, RP11-574K11.31, RP11-96C23.11, RP4-742C19.12, RPAIN, RPL32P3, RRN3P1, RRP7BP, RSKR, S100A3, S100A4, SAMD9,
SENP7, SIL1, SLC16A14, SMPD4P1, SPACA6, SPATA17, SPECC1L-ADORA2A, STK17B, TAC4, TAF1D, TEX9, THAP1, THUMPD2, TNFRSF25, TP53, TPTEP1, TRIM22, TRIM23, TRMT13, TRPV3, TSPAN2, TTLL3, TTN, TXNIP, TXNRD1,
UBAP1L, UCP3, VAMP1, VEGFA, VMP1, VNN1, WBP4, YJEFN3, YOD1, ZBTB26, ZC3HAV1, ZFP37, ZNF117, ZNF138, ZNF222, ZNF226, ZNF230, ZNF267, ZNF274, ZNF302, ZNF354A, ZNF432, ZNF44, ZNF442, ZNF443,
ZNF480, ZNF484, ZNF510, ZNF518A, ZNF527, ZNF559, ZNF567, ZNF585A, ZNF595, ZNF625-ZNF20, ZNF630, ZNF641, ZNF649, ZNF680, ZNF684, ZNF721, ZNF789, ZNF799, ZNF823, ZNF887P, ZNF92, ZNG1B, ZNG1E, ZRANB3, ZUP1

Down-regulated or lower (250):
RIPK4, RASSF10, RNPEP, NOMO2, RAMACL, NUP214, IGFBP3, IRF1, SPSB2, FLNB, EIF4A3, CHD4, OLFML2A, LARS2, DNAAF5, WDR5, DLX3, RANBP3, CYB561D1, PARS2, RPUSD2, SECTM1, TNK1, PREP, TBCD,
C1orf226, SGSH, ZNF446, RAB20, ZNF574, UBQLN2, SETD1A, NAV1, RRS1, UBE2O, WDR91, FBXO46, TP53INP2, PPP1R3C, PRKCD, MAP1A, LIAT1, ZSWIM9, DDIT4, MADD, RIPOR1, RPLP0P6, TBX1, GYS1, HK1,
PYGO2, HSPA1A, SLC2A1, DOLK, CTU1, ELMO2, MTHFD1, BLOC1S3, MIEF2, RAB11FIP4, DDX28, CABLES2, MED18, ZYX, TMEM115, PRAG1, SYNPO, CTNNA1, MYO1D, ISY1-RAB43, SF3A1, ZNF629, CYFIP1, LCMT2, PTPN23,
MYH9, RTL10, ARHGAP1, ADM2, NRROS, CLSTN1, MMP23A, PXN, SNX33, SCAMP2, FBXL16, TRIM47, SRC, PLK1, TSKU, XXBAC-BPG246D15.9, CAD, KCTD11, HIRA, HNRNPM, H2BC21, DNMT1, CTDP1, MARS2, EHD2,
ITGB5, CSTF2T, TIGD5, TBC1D2, MYC, APLN, ZNF579, CEBPB, MAP3K14, ACLY, ZNF703, BAIAP2, RAVER1, NDRG1, ESRP2, HPS6, NSMCE3, WARS1, ZNF319, TMEM177, INTS5, SMPD4, POLR2A, EPB41L1, ALG1L1P,
SQSTM1, TRIM62, LIPT2, ADM, TEF, NUDT18, MRTFA, AC024592.12, NHLRC1, CCNF, RIOX1, STK10, UFSP1, DEPP1, STK24, ANGPTL4, DHX16, HSPA1B, HSP90AB1, RXRG, SART1, ELAVL1, PRAF2, IPO4, TRIM25,
PML, SF3B4, PRMT2IP, CNDP2, GALNT2, OSBPL5, EEF1A1P6, ACTN1, FRMD8, RAB7B, PRPF8, FBXO42, RTL8C, SDHA, BHLHE40, MAPK7, RNF113A, TCAF2, ZBTB3, MOB3A, WWP2, GBF1, PLEKHF1, GEMIN4, MTHFR,
HASPIN, IER5L, PDCD7, CHAC1, SLC6A12, UBAP2L, EEF2K, ZNF747, CFAP184, ZNF668, ZNF362, PGM1, KLF13, STIMATE, SP6, ATIC, DNAJC11, KTI12, NUP188, COPG1, DLX2, MOCS3, MPP1, TBCC, ZNF48,
CS, TLCD3A, FITM2, MAP4, ASB2, USP22, NR1D1, CCNO, RP11-61L23.2, LSM12P1, ZC3H3, MARVELD1, CPT1A, SACK1D, TNS4, DLK2, TECPR2, RARA, SF3B3, RNF223, TLX1, IKBKGP1, UBOX5, NUP93, TNS3,
UBAP2, LOXL2, EIF3B, PITRM1, GMDS, NFE2, WDR81, GPI, EGLN3, SLC26A1, MSN, SEC16A, TAF15, SHISAL1, AHDC1, RBM14, HOXC13, COPA, PFKFB3, GTF3C1, SNRNP200, DEXI, CCDC71, FOLR3, RP11-295K3.1

Gene list: Expressed Tonsillar Ut-Scc-60B Ev71 GSE136668 1
Study: GSE136668
